# LJP009 HA1E 24H-ON-01910-3.33

Organism: Homo sapiens
Source: Enrichr library LINCS L1000 Chem Pert
Set type: genes differentially expressed after treatment with a drug or compound
Resource: https://clue.io/

Up-regulated or higher (41):
- CD36 (CD36 molecule (CD36 blood group))
- CDC42 (cell division cycle 42)
- CHORDC1 (cysteine and histidine rich domain containing 1)
- CYTL1 (cytokine like 1)
- EIF5 (eukaryotic translation initiation factor 5)
- ENC1 (ectodermal-neural cortex 1)
- ETS1 (ETS proto-oncogene 1, transcription factor)
- FCMR (Fc mu receptor)
- FTH1 (ferritin heavy chain 1)
- GRWD1 (glutamate rich WD repeat containing 1)
- H1-2 (H1.2 linker histone, cluster member)
- H2AC6 (H2A clustered histone 6)
- H2BC12 (H2B clustered histone 12)
- H2BC12L (H2B clustered histone 12 like)
- H2BC8 (H2B clustered histone 8)
- H2BC9 (H2B clustered histone 9)
- HAUS3 (HAUS augmin like complex subunit 3)
- HSPA8 (heat shock protein family A (Hsp70) member 8)
- HSPH1 (heat shock protein family H (Hsp110) member 1)
- IFRD1 (interferon related developmental regulator 1)
- IGHM (immunoglobulin heavy constant mu)
- ITGA6 (integrin subunit alpha 6)
- LYZ (lysozyme)
- MAP4K4 (mitogen-activated protein kinase kinase kinase kinase 4)
- MICAL2 (microtubule associated monooxygenase, calponin and LIM domain containing 2)
- MRPL19 (mitochondrial ribosomal protein L19)
- NFAT5 (nuclear factor of activated T cells 5)
- PHACTR2 (phosphatase and actin regulator 2)
- POSTN (periostin)
- RGS10 (regulator of G protein signaling 10)
- SEC14L1 (SEC14 like lipid binding 1)
- SLC35F2 (solute carrier family 35 member F2)
- SMURF2 (SMAD specific E3 ubiquitin protein ligase 2)
- SOX9 (SRY-box transcription factor 9)
- SPON1 (spondin 1)
- SYNJ2 (synaptojanin 2)
- TARP (TCR gamma alternate reading frame protein)
- TNNT1 (troponin T1, slow skeletal type)
- TRBC1 (T cell receptor beta constant 1)
- TSPAN7 (tetraspanin 7)
- WSB2 (WD repeat and SOCS box containing 2)

Down-regulated or lower (71):
ABLIM1, AKR1B1, ALDH3A2, AOPEP, ATP1B1, BPHL, BZW2, CALB1, CD24, CD58, CDC25B, CDK1, CEMIP, CPE, CXADR, CXCL12, DCN, DDAH2, DDX3Y, DEFB1, DEPP1, DERA, DPYSL3, EIF1AY, EMP2,
FGG, FZD7, GATM, HBB, HLA-B, HLA-C, HLA-G, HMGCS1, HOXA10, IDH1, IGFBP3, KDM5D, LMCD1, LUM, MGP, MLLT11, MYLK, NAV2, NEDD9, NREP, OLFML2A, OLFML3, PAIP1, PCP4, PDZD2,
PTN, RBM3, RHOB, RNASE4, RPS4Y1, SEMA5A, SPTSSA, SULF1, TGFBR3, TMEM45A, TNC, TNFRSF11B, TNFSF10, TOP2A, TUFT1, UBE2A, UBE2C, UCHL1, WDTC1, WEE1, YTHDF1
